Gene set: acenocoumarol-2077
Species: Homo sapiens
Database: Harmonizome dataset CMAP Signatures of Differentially Expressed Genes for Small Molecules
Set type: small molecule perturbation
Association: gene-small molecule associations by differential expression of gene following small molecule perturbation
Measurement: gene expression by microarray

Increased expression (100):
- CABIN1 (calcineurin binding protein 1)
- AGPAT4 (1-acylglycerol-3-phosphate O-acyltransferase 4)
- PACS1 (phosphofurin acidic cluster sorting protein 1)
- MCF2L (MCF.2 cell line derived transforming sequence like)
- ZFPL1 (zinc finger protein like 1)
- SPACA9 (sperm acrosome associated 9)
- PTP4A3 (protein tyrosine phosphatase 4A3)
- INO80B (INO80 complex subunit B)
- HEG1 (heart development protein with EGF like domains 1)
- RARG (retinoic acid receptor gamma)
- ACTG2 (actin gamma 2, smooth muscle)
- GGA2 (golgi associated, gamma adaptin ear containing, ARF binding protein 2)
- PI4KA (phosphatidylinositol 4-kinase alpha)
- CASP1 (caspase 1)
- KRT17 (keratin 17)
- GM2A (ganglioside GM2 activator)
- SEMA4G (semaphorin 4G)
- SUGP1 (SURP and G-patch domain containing 1)
- LGALS3BP (galectin 3 binding protein)
- APBB1 (amyloid beta precursor protein binding family B member 1)
- FGFR4 (fibroblast growth factor receptor 4)
- OGFOD2 (2-oxoglutarate and iron dependent oxygenase domain containing 2)
- CAPN10 (calpain 10)
- INPP4A (inositol polyphosphate-4-phosphatase type I A)
- CD40 (CD40 molecule)
- RPL13P5 (ribosomal protein L13 pseudogene 5)
- CDKAL1 (CDKAL1 threonylcarbamoyladenosine tRNA methylthiotransferase)
- TRAFD1 (TRAF-type zinc finger domain containing 1)
- OVGP1 (oviductal glycoprotein 1)
- PLEC (plectin)
- NSD2 (nuclear receptor binding SET domain protein 2)
- CSF2 (colony stimulating factor 2)
- CASZ1 (castor zinc finger 1)
- GAMT (guanidinoacetate N-methyltransferase)
- NNMT (nicotinamide N-methyltransferase)
- CST1 (cystatin SN)
- SLC43A3 (solute carrier family 43 member 3)
- CDON (cell adhesion associated, oncogene regulated)
- MOCS1 (molybdenum cofactor synthesis 1)
- FCMR (Fc mu receptor)
- EWSR1 (EWS RNA binding protein 1)
- ACADS (acyl-CoA dehydrogenase short chain)
- POM121 (POM121 transmembrane nucleoporin)
- GPR37L1 (G protein-coupled receptor 37 like 1)
- TTC38 (tetratricopeptide repeat domain 38)
- CDC42EP2 (CDC42 effector protein 2)
- AAAS (aladin WD repeat nucleoporin)
- ERN2 (endoplasmic reticulum to nucleus signaling 2)
- PHF7 (PHD finger protein 7)
- AKAP13 (A-kinase anchoring protein 13)
- CACFD1 (calcium channel flower domain containing 1)
- SULT1A2 (sulfotransferase family 1A member 2)
- GREM1 (gremlin 1, DAN family BMP antagonist)
- PPP4R3B (protein phosphatase 4 regulatory subunit 3B)
- RPS9 (ribosomal protein S9)
- ICA1 (islet cell autoantigen 1)
- ZNF358 (zinc finger protein 358)
- IRF2BP1 (interferon regulatory factor 2 binding protein 1)
- HOXA10 (homeobox A10)
- PBXIP1 (PBX homeobox interacting protein 1)
- CLCN7 (Cl-/H+ antiporter 7)
- INPP5B (inositol polyphosphate-5-phosphatase B)
- RIBC2 (RIB43A domain with coiled-coils 2)
- FLJ22184
- LAT2 (linker for activation of T cells family member 2)
- SOD3 (superoxide dismutase 3)
- LPIN2 (lipin 2)
- GSDMD (gasdermin D)
- ANKMY1 (ankyrin repeat and MYND domain containing 1)
- MBTPS2 (membrane bound transcription factor peptidase, site 2)
- MIIP (migration and invasion inhibitory protein)
- ZNF552 (zinc finger protein 552)
- CYB5R2 (cytochrome b5 reductase 2)
- SCNN1B (sodium channel epithelial 1 subunit beta)
- KIDINS220 (kinase D interacting substrate 220)
- HLCS (holocarboxylase synthetase)
- PLEKHF1 (pleckstrin homology and FYVE domain containing 1)
- RBMS3 (RNA binding motif single stranded interacting protein 3)
- DDX3X (DEAD-box helicase 3 X-linked)
- TLR2 (toll like receptor 2)
- COL5A1 (collagen type V alpha 1 chain)
- BRD3OS (BRD3 opposite strand)
- NOTCH1 (notch receptor 1)
- BBC3 (BCL2 binding component 3)
- FZR1 (fizzy and cell division cycle 20 related 1)
- KLK7 (kallikrein related peptidase 7)
- LMCD1 (LIM and cysteine rich domains 1)
- ALPP (alkaline phosphatase, placental)
- DCAF15 (DDB1 and CUL4 associated factor 15)
- ATAT1 (alpha tubulin acetyltransferase 1)
- ADGRB2 (adhesion G protein-coupled receptor B2)
- MAMLD1 (mastermind like domain containing 1)
- DPP4 (dipeptidyl peptidase 4)
- UBQLN4 (ubiquilin 4)
- TM2D1 (TM2 domain containing 1)
- COQ7 (coenzyme Q7, hydroxylase)
- S1PR1 (sphingosine-1-phosphate receptor 1)
- AKIP1 (A-kinase interacting protein 1)
- ZC3H7B (zinc finger CCCH-type containing 7B)
- GDPD3 (glycerophosphodiester phosphodiesterase domain containing 3)

Decreased expression (98):
- DTWD1 (DTW motif tRNA-uridine aminocarboxypropyltransferase 1)
- KPTN (kaptin, actin binding protein)
- ZC3H12A (zinc finger CCCH-type containing 12A)
- SP140L (SP140 like nuclear body protein)
- DPY19L2P2 (DPY19L2 pseudogene 2)
- FBXL7 (F-box and leucine rich repeat protein 7)
- ZNF571 (zinc finger protein 571)
- NOL12 (nucleolar protein 12)
- ZNF124 (zinc finger protein 124)
- PYCR1 (pyrroline-5-carboxylate reductase 1)
- DAPP1 (dual adaptor of phosphotyrosine and 3-phosphoinositides 1)
- FBXO2 (F-box protein 2)
- MTERF1 (mitochondrial transcription termination factor 1)
- CPA4 (carboxypeptidase A4)
- P3H4 (prolyl 3-hydroxylase family member 4 (inactive))
- ZKSCAN3 (zinc finger with KRAB and SCAN domains 3)
- GPATCH2L (G-patch domain containing 2 like)
- GLT8D2 (glycosyltransferase 8 domain containing 2)
- LHFPL6 (LHFPL tetraspan subfamily member 6)
- TMEM209 (transmembrane protein 209)
- KDM5C (lysine demethylase 5C)
- B4GALT2 (beta-1,4-galactosyltransferase 2)
- ZNF8 (zinc finger protein 8)
- NDE1 (nudE neurodevelopment protein 1)
- RAD51AP1 (RAD51 associated protein 1)
- DCLRE1A (DNA cross-link repair 1A)
- RNF220 (ring finger protein 220)
- NPY1R (neuropeptide Y receptor Y1)
- EIF4EBP1 (eukaryotic translation initiation factor 4E binding protein 1)
- COBL (cordon-bleu WH2 repeat protein)
- ARSJ (arylsulfatase family member J)
- SYNPO (synaptopodin)
- MIS18BP1 (MIS18 binding protein 1)
- MFGE8 (milk fat globule EGF and factor V/VIII domain containing)
- FRAT1 (FRAT regulator of Wnt signaling pathway 1)
- SPSB1 (splA/ryanodine receptor domain and SOCS box containing 1)
- SEC14L2 (SEC14 like lipid binding 2)
- DNAJC17 (DnaJ heat shock protein family (Hsp40) member C17)
- TNRC6B (trinucleotide repeat containing adaptor 6B)
- BAHD1 (bromo adjacent homology domain containing 1)
- GRWD1 (glutamate rich WD repeat containing 1)
- NHLRC2 (NHL repeat containing 2)
- KPNA4 (karyopherin subunit alpha 4)
- PPT2 (palmitoyl-protein thioesterase 2)
- CROCCP2 (CROCC pseudogene 2)
- RIGI (RNA sensor RIG-I)
- SPATA7 (spermatogenesis associated 7)
- DNM1 (dynamin 1)
- GLCE (glucuronic acid epimerase)
- PEG3 (paternally expressed 3)
- SLC67A1 (solute carrier family 67 member 1)
- DZANK1 (double zinc ribbon and ankyrin repeat domains 1)
- XPNPEP3 (X-prolyl aminopeptidase 3)
- GMIP (GEM interacting protein)
- CTAGE9 (CTAGE family member 9)
- SELENOP (selenoprotein P)
- GNB1L (G protein subunit beta 1 like)
- HMG20A (high mobility group 20A)
- LMNB1 (lamin B1)
- TMC5 (transmembrane channel like 5)
- DYNC2H1 (dynein cytoplasmic 2 heavy chain 1)
- PAQR6 (progestin and adipoQ receptor family member 6)
- SMARCD3 (SWI/SNF related BAF chromatin remodeling complex subunit D3)
- TRDMT1 (tRNA aspartic acid methyltransferase 1)
- TBCCD1 (TBCC domain containing 1)
- MYO1E (myosin IE)
- RESF1 (retroelement silencing factor 1)
- INPPL1 (inositol polyphosphate phosphatase like 1)
- SUGCT (succinyl-CoA:glutarate-CoA transferase)
- TUBB2B (tubulin beta 2B class IIb)
- ARRB2 (arrestin beta 2)
- CCZ1B (CCZ1B vacuolar protein trafficking and biogenesis associated)
- JADE1 (jade family PHD finger 1)
- UNKL (unk like zinc finger)
- IRF1 (interferon regulatory factor 1)
- TPRA1 (transmembrane protein adipocyte associated 1)
- C1QTNF1 (C1q and TNF related 1)
- CSAD (cysteine sulfinic acid decarboxylase)
- SIX1 (SIX homeobox 1)
- SNHG20 (small nucleolar RNA host gene 20)
- ANKRA2 (ankyrin repeat family A member 2)
- NXPE3 (neurexophilin and PC-esterase domain family member 3)
- DCLRE1B (DNA cross-link repair 1B)
- CFAP44 (cilia and flagella associated protein 44)
- SYT17 (synaptotagmin 17)
- SETD6 (SET domain containing 6, protein lysine methyltransferase)
- NR1D2 (nuclear receptor subfamily 1 group D member 2)
- SPEG (striated muscle enriched protein kinase)
- MATCAP2 (microtubule associated tyrosine carboxypeptidase 2)
- NIP7 (nucleolar pre-rRNA processing protein NIP7)
- HIRA (histone cell cycle regulator)
- ARHGAP5 (Rho GTPase activating protein 5)
- ACVR2A (activin A receptor type 2A)
- STK16 (serine/threonine kinase 16)
- TMCC2 (transmembrane and coiled-coil domain family 2)
- STAG3L4 (STAG3 cohesin complex component like 4 (pseudogene))
- ORAI3 (ORAI calcium release-activated calcium modulator 3)
- HLA-J (major histocompatibility complex, class I, J (pseudogene))
